Gene set: CD200R1
Species: Homo sapiens
Database: Harmonizome dataset LINCS L1000 CMAP CRISPR Knockout Consensus Signatures
Description: CD200 receptor 1. This gene encodes a receptor for the OX-2 membrane glycoprotein. Both the receptor and substrate are cell surface glycoproteins containing two immunoglobulin-like domains. This receptor is restricted to the surfaces of myeloid lineage cells and the receptor-substrate interaction may function as a myeloid downregulatory signal. Mouse studies of a related gene suggest that this interaction may control myeloid function in a tissue-specific manner. Alternative splicing of this gene results in multiple transcript variants. [provided by RefSeq, Jul 2008] (NCBI Entrez Gene Database, 131450)
Link: https://ncbi.nlm.nih.gov/gene/131450
Set type: gene perturbation
Association: gene-gene associations by differential expression of gene A following perturbation of gene B
Measurement: gene expression by L1000 assay

Increased expression (249):
FIS1 TFF3 SPON2 SERPINF1 CD320 RPS4Y1 CST3 PMP22 CNPY3 TGFBI KDM5D TNC MKNK1 RAMP1 ENPP2 TPSAB1 AKR1B1 DNAJA3 PTP4A3 EIF1AY SLC29A1 BCHE RNASE1 BST2 SRC
SPRED2 LDOC1 RAB38 FASN ELOVL5 RAPSN HPGD CDC20 COL4A5 SKIC2 CD81 FBN2 PGGHG HSPB8 IL13RA2 CAMK1 SLC26A2 EML3 PLA2G2A KANK2 ESR1 COL15A1 P4HB ELN TXLNA
ACADVL HSPB6 CPB1 APOD ECI2 CITED1 PLA1A AMDHD2 BAD ATP6V0E2 HOXA11 SMTN MBL2 RXRA UBB SLIT2 GAL GRIA2 NUSAP1 BSG EMP3 ENO2 DMPK CCDC86 F13A1
U2AF2 CEBPA DCLK1 HOXB2 TRIP6 HOXC6 SHOX2 REEP1 NAPA LGALS8 INPP5A SNRNP70 DDX39A CD99 NFIC IL2RB FXYD1 LSM5 FCER2 PRDX2 LY6E XAF1 CRLF1 TIMM13 THBS4
ANKRD10 GNG12 ITPR3 DAAM2 LGR5 AKR7A3 TTR ITGA7 TBCD PRKCZ HMG20B PMF1 CYP2B6 NVL TSKU SCD5 PLCB3 AKT1 SNAP25 FRS2 RBPMS LRIG1 PGC SELENOP APLP2
ACTB MSX1 PCLAF RNPS1 GNA11 CELP CGA H2BC12 KCNN2 CD84 ZBTB18 AKR7A2 FAM193B ABCB4 TGFBR3 P4HTM GRAMD4 UGT2B17 SMYD3 CAMKK2 CXCL14 FGFR1 AGR2 MICU2 HOXB6
PKD1 STMN2 CCNL2 CXCL10 FOXF1 AK1 NSMF MCOLN1 OLFM1 TGFB1I1 VPS72 RRAGA STK25 SDC3 LMNB2 SIN3B MAEA CROCCP2 FAM30A MLPH PLIN1 SPP1 TIMP3 KCND3 ACTN4
PTGDS SDF4 FMOD CIT FSD1 TWIST1 OGFOD3 EZH2 ABHD17A BAG2 CDC34 PIK3R1 FAM3C NME3 DSTN IGFBP2 CD151 NUMA1 KCNE4 CCL19 TYMS UGT2B15 EPS8 CCN3 PPIC
TAF6 ARID1A TK1 FBXW12 LRP1 TMEM106C LTBP4 PTN HSPB1 NCAM1 OTUB1 RPL10 TENT5A LPAR1 CYP2C9 FCMR TUBB4A SPRY4 SETBP1 DDR2 HAND1 CHGA GUSBP3 POLR2L PNKP
ZBED1 PDGFRL FCGRT RTL8C GET3 REV3L DXO LTBP2 FLOT1 HDC PHLDA2 TSC2 CDK2AP1 BTBD2 NUCB1 MS4A6A CD2 DENND2B CIDEA SLC4A2 DHDDS GABBR1 DEGS1 SKIC3

Decreased expression (250):
S100P, AQP3, NEBL, SLPI, TACSTD2, ANXA1, BAMBI, S100A8, ADD3, ALCAM, LXN, HS2ST1, TRIM29, LCN2, ID1, CLDN10, CSGALNACT1, RGCC, MSLN, CSTA, ANXA3, BHLHE41, FOLR1, DAXX, KCNJ16,
TGFA, SDC1, S100A9, CEACAM6, INAVA, EPCAM, CHST15, CYP4B1, KRT19, CYP1B1, KRT5, TM4SF1, ID4, FABP4, CALB1, SLC39A8, KRT13, CXCL12, S100A7, ABLIM1, CRISP3, HSPH1, SPINT2, MPO, GPRC5A,
KRT7, ADIRF, ID3, DKK1, ALOX5, SGK1, CAST, VAMP8, SLC2A10, MARCKS, LY75, KRT15, LAMP3, TSPAN8, MAL, PLLP, SCNN1A, KYNU, MMP7, SLC2A5, RARRES1, FGFR3, PDE4B, WWC1, HTRA1,
ADGRG6, CLIC5, ACTA2, FABP7, LMO2, HSPD1, AOC1, GABRP, ALDH5A1, RIPK2, DEFA4, INHBA, KRT81, POU2AF1, PROM1, COG7, CX3CL1, MSMO1, SLC12A1, SLC6A14, CCN2, UMOD, NUDT4, PADI2, SGCE,
CXADR, SH3YL1, PRKD3, SLC1A1, SERPINB5, NGRN, DIPK1A, YPEL5, KLK10, PRKCA, MFAP3L, GRAMD1C, SLC22A4, C7, DEFB1, CEBPD, SERPINA1, SPRR3, PCSK1N, SIK1, HOMER1, PIP5K1B, FAIM, MACIR, MUC16,
PTPRK, F2RL1, DNAJC6, BBOX1, ICAM2, GUCY2C, TCEAL2, PODXL, S100A12, RAB21, NMRK1, PDZK1IP1, FMO1, TFRC, FXYD3, RRAGD, TNFAIP3, EDN1, LTF, ST6GAL1, MGAM, MT1X, GNAS, MBOAT2, TARBP1,
CTSD, PSCA, TARP, PPP1R16B, MT1F, NEDD9, CAMK2N1, MSMB, WASHC4, CDH1, KCNJ15, CYRIA, FOS, KCTD12, ZNF165, IDH2, BASP1, PTGER4, SLC16A5, HCRT, FZD6, EIF5, USP46, SPOCK2, TIMM17B,
DNAJB4, EVI2A, CPE, HSPA1A, SRGN, MT1H, SPARC, FCN1, CRABP2, DHRS2, KRT23, TMEM243, DHRS9, HSPA4, FXYD2, ZBED2, BGN, MSH2, CEACAM8, HERPUD1, XIC, SMAD6, MYH10, IVNS1ABP, SLC14A1,
SPINT1, GALC, PITX3, RAP1B, CD52, KLK6, SLC31A2, PIP4K2C, KRT14, NT5E, SIRPA, RBMS1, SMC1A, MAGEA3, WIPI1, DIAPH2, PLBD1, GARRE1, MT1HL1, GALNT1, CDKN1A, EIF2S3, LIMK2, PIGP, EAF2,
ZFP36L2, SH3GL2, GNAQ, CORO1A, EMP2, S100A10, MLF1, RGS4, FGFR2, SGPP1, SKAP2, FGFR4, AZIN1, TFPI, SORL1, NAB1, ALDH3B1, PDE8A, DPEP1, ERP44, ROBO1, BMP6, MMP10, NPAS2, ALDOB
